CPC006 THP1 6H-BRD-K15563106-177.6
Homo sapiens, Enrichr library LINCS L1000 Chem Pert

Set type: genes differentially expressed after treatment with a drug or compound
Resource: https://clue.io/

Up-regulated or higher (95):
RREB1, NPRL2, IFT122, COL4A3, GSAP, ARHGAP26, GGCX, BCL7C, NR0B2, CBLB, PGAM1, ALOX5AP, FBXO9, PIP4K2A, ACOX1, LYST, ISYNA1, PTPRO, WASHC3, APBB2, NPHP1, UBOX5, NPHP4, GYS1, HTR5A,
ADH5, TAF4, TAF6, EHMT1, H2BC8, TCF3, C2CD2L, RPA1, AASS, AOX1, NR0B1, PROM1, IL13RA1, CLIP1, CMAS, REEP4, RNF19A, DICER1, NPAS2, ZNF451, HMGA2, MAGI1, AFF1, KAZALD1, CDK13,
TGFB2, OGFRL1, TFPI, APOE, TSKU, HDC, PATJ, DKK3, PTN, CDH3, EI24, EXOSC4, CIB2, FBXL12, EIF2B3, CCL5, CAPN3, WSB2, DLEC1, FGFR4, LOC100170939, PIP, TRIM13, LSM14A, COPS8,
NPEPL1, KCNK5, GOLGA1, WNT7A, NOX4, CCND2, ATP5PF, POU3F2, HACL2, NPY6RP, AP1S1, NR3C1, C5, GJB3, PDGFRA, GOLGA2, ZZEF1, CALHM2, OCEL1, NOSIP

Down-regulated or lower (62):
- ACTC1 (actin alpha cardiac muscle 1)
- ADGRE5 (adhesion G protein-coupled receptor E5)
- ADO (2-aminoethanethiol dioxygenase)
- ADRA1A (adrenoceptor alpha 1A)
- AIMP2 (aminoacyl tRNA synthetase complex interacting multifunctional protein 2)
- AKR7A3 (aldo-keto reductase family 7 member A3)
- AP3S2 (adaptor related protein complex 3 subunit sigma 2)
- APOC4 (apolipoprotein C4)
- APRT (adenine phosphoribosyltransferase)
- AQP1 (aquaporin 1 (Colton blood group))
- ARHGAP15 (Rho GTPase activating protein 15)
- ARTN (artemin)
- ASGR1 (asialoglycoprotein receptor 1)
- ATXN7L1 (ataxin 7 like 1)
- BBS4 (Bardet-Biedl syndrome 4)
- BCR (BCR activator of RhoGEF and GTPase)
- BDH2 (3-hydroxybutyrate dehydrogenase 2)
- BRCA2 (BRCA2 DNA repair associated)
- CAT (catalase)
- CCKAR (cholecystokinin A receptor)
- CDC20 (cell division cycle 20)
- CHIC2 (cysteine rich hydrophobic domain 2)
- CNOT6 (CCR4-NOT transcription complex subunit 6)
- CNPPD1 (cyclin Pas1/PHO80 domain containing 1)
- CNPY2 (canopy FGF signaling regulator 2)
- CORO1A (coronin 1A)
- CRIPT (CXXC repeat containing interactor of PDZ3 domain)
- CRLF1 (cytokine receptor like factor 1)
- CSH1 (chorionic somatomammotropin hormone 1)
- CTNND1 (catenin delta 1)
- DCAF7 (DDB1 and CUL4 associated factor 7)
- DKC1 (dyskerin pseudouridine synthase 1)
- EAF2 (ELL associated factor 2)
- EIF5B (eukaryotic translation initiation factor 5B)
- FAM50A (family with sequence similarity 50 member A)
- FCAR (Fc alpha receptor)
- GNAT1 (G protein subunit alpha transducin 1)
- GTPBP4 (GTP binding protein 4)
- H4C4 (H4 clustered histone 4)
- HCG4B (HLA complex group 4B)
- HEMK1 (HemK methyltransferase 1, mitochondrial release factors N(5)-glutamine)
- HLA-B (major histocompatibility complex, class I, B)
- HNF4A (hepatocyte nuclear factor 4 alpha)
- HOOK1 (hook microtubule tethering protein 1)
- ILK (integrin linked kinase)
- KLF3-AS1 (KLF3 antisense RNA 1)
- MAPK13 (mitogen-activated protein kinase 13)
- NCOA3 (nuclear receptor coactivator 3)
- NTRK3 (neurotrophic receptor tyrosine kinase 3)
- PAFAH1B1 (platelet activating factor acetylhydrolase 1b regulatory subunit 1)
- PAPPA2 (pappalysin 2)
- PPP2R3C (protein phosphatase 2 regulatory subunit B''gamma)
- RAB27A (RAB27A, member RAS oncogene family)
- RPIA (ribose 5-phosphate isomerase A)
- RPS6KA1 (ribosomal protein S6 kinase A1)
- SCP2 (sterol carrier protein 2)
- STAT5B (signal transducer and activator of transcription 5B)
- TSPAN3 (tetraspanin 3)
- TUBB6 (tubulin beta 6 class V)
- USP1 (ubiquitin specific peptidase 1)
- YJU2 (YJU2 splicing factor homolog)
- ZNF451 (zinc finger protein 451)
